# PIGG

Organism: Homo sapiens
Source: Harmonizome dataset CM4AI KOLF21J CRISPRi Gene Perturbation Atlas
Set type: gene perturbation
Association: gene-gene perturbation associations by differential expression of gene A following perturbation of gene B
Measurement: gene expression by RNA-seq

phosphatidylinositol glycan anchor biosynthesis, class G.  (NCBI Entrez Gene Database, 54872)

Increased expression (219):
RNF17 RAX EPPIN PCDHB1 LYST RAB10 HES4 PGBDF GRXCR2 PERM1 GJB5 NANOS3 PPBP SLFN11 CST11 SELPLG PARP3 FAM167A CHRNG OR52H1 CTRL OR5B12 CABP4 MUC5B SLC15A5
SPINK14 MMP28 ATOH7 PRDM12 LGALS4 GID8 RNF133 LDHC MYL4 TNFSF4 S100A9 LGI1 SIGLEC1 LRG1 ANKRD34A TRPV3 ADAMTSL5 GADL1 NOTUM KHDC3L CRX SOWAHB ITIH1 NDRG1 LOC124900192
TBXT CCN3 CFAP65 PHF24 GBP4 LOC124906892 MUSTN1 WNT16 XKR3 ZNF705G CCDC163 JAML SCPPPQ1 SPMAP1 SPMIP10 ANKRD42-DT SPMIP3 CFAP73 ACP4 SPEM2 VXN CIROP ATP4B WDR93 C1orf162
DNASE2B CYP3A4 UROC1 HOXC4 SCN10A AXDND1 CCR6 GGT5 IZUMO1 MYH15 APOBEC4 PNPLA1 LRRC71 FGFBP2 SAMD15 VCX3B PGA3 TACR2 ZFP3 CDK5R2 MYOG OR2A25 MZB1 MEPE LAMB3
HSD17B13 C11orf96 CLRN2 PTGIR FAM163A MAP3K19 CDC20B PIK3IP1 DRC1 OR2T10 NPBWR1 GP1BA KRT3 ITGBL1 TMEM255A DRC7 ZNF703 KLHL41 WFDC1 HMGCS2 PRH2 NT5DC4 SI CDH17 CLEC1A
TRIM7 DLX2 IBSP MYLK2 ASTL FAM135B CPA2 CD244 CGB2 KCNT2 IL1B CYP26B1 KLK15 FBXO47 NT5C1B NBPF8 ALDH8A1 OXER1 TGM6 MST1R HIC1 AHSG IL32 NKPD1 CHRDL2
MROH2A ZC2HC1B NPR3 SPDEF WAS SDC2 EMCN FCAR LRRC31 KRT222 FGF18 NTSR2 UPK1A FOXP3 MAPK11 ANKRD33 JPH2 SLC24A5 CD86 EFHD1 JHY DYNC1LI1 ZSWIM1 OTX1 TRIM27
FKBP5 PHIP SUSD4 LRPAP1 LAPTM4A VAMP3 TUBGCP6 ZNF221 AHNAK OPN1SW GSG1L TRPC4 TBCK WDR86 TMC3 CACNA2D4 FNDC7 DDX60 H2BC10 KCTD15 TTC32 CCDC181 GLI4 CDKL1 ITPRID2
DNHD1 DOCK1 TMEM203 DNAJB11 UBR3 KLF12 PLEKHG1 CHCHD2 MTREX CPE PIGB ZNF473 CCDC8 ZNF273 GRHL2 AASDH NTN1 SAMD3 TRNAU1AP

Decreased expression (95):
FAM86B1, PTPRB, HTR4, BBS5, ANKRD31, TTLL9, ZNF471, TMEM150B, IDO2, OR2A7, DDX47, PKP3, C3orf22, USP50, GFRA3, NPIPA1, NCMAP, NPPC, FAM221B, DCAF12L2, PCDHGB2, LCTL, GFY, VN1R1, AHNAK2,
VWF, RELA, H4C1, MYZAP, IGSF22, GLIPR1L2, MYH13, HSPA1L, CD70, RBFA, GFI1B, ERG, MYL6, KIAA0232, ZNF517, CFAP44, TMEM98, ZNF181, TUBGCP3, BRPF1, CRIP2, DPY30, CSNK1E, ARHGAP9, ZSCAN31,
SLC60A1, MAPRE3, ADAM28, FAXDC2, RNF38, LEPR, MANF, POLR2M, NCEH1, RPGR, ZNF707, SNX5, MRPL39, GNL1, GPC5, YWHAZ, LRCH3, ABHD8, RBPJL, GABRQ, ZNF585A, TIE1, THSD1, H4C5, ADAM15,
GCSH, GDF15, NOP14, CNOT1, METTL3, OTUB1, PRPSAP2, PTPN9, LINC02983, FAU, IVNS1ABP, USP6, CDIP1, RAB5C, SLC2A10, COPS7A, VPS37C, MERTK, SFRP1, COPS5
